# simvastatin 54454 mouse GSE1871 sample 3618

Organism: Mus musculus
Source: Enrichr library Drug Perturbations from GEO
Set type: genes differentially expressed after treatment with a drug or compound
Resource: http://www.ncbi.nlm.nih.gov/geo/

Up-regulated or higher (402):
1200016E24RIK, 2310022B05Rik, 6230424C14Rik, Aamp, Abhd4, Abracl, Ace, Acot7, Acsl5, Actg1, Actn4, Actr3, Adam9, Adipor1, Agpat4, Ahr, Ajuba, Akr1c14, Aldh3a1, Aldh9a1, Alox5ap, Amd1, Amfr, Ankrd50, Ano6,
Anp32b, Anxa1, Anxa11, Anxa3, Anxa5, Aqp1, Arfip1, Arhgdia, Arl2bp, Arl6ip5, Arln, Arpc3, Asah1, Atp6ap1, Atp6ap2, Atp6v0c, Atp6v0e, AW112010, AY036118, Bag3, Bcam, Bex4, Birc3, Blvrb, C1qbp,
C3, C4b, C78339, Calr, Capza1, Capza2, Cbr3, Ccl6, Cct3, Cct6a, Cd14, Cd74, Cd9, Cd99, Cdkn1b, Cebpa, Cggbp1, Chchd1, Chi3l1, Chia1, Chil3, Chordc1, Chsy1, Cic, Cldn18,
Cldn3, Cldn7, Clec14a, Clptm1l, Clta, Clu, Cnn2, Cop1, Cpne1, Creg1, Csde1, Csf3r, Cstb, Ctbp1, Ctsc, Ctsd, Ctsh, Ctsz, Cttn, Cyba, Cyp2b10, Cystm1, D17H6S56E-5, Dad1, Dapk2,
Dbi, Ddb1, Dek, Dennd5a, Dnaja1, Dnajb9, Dram1, Dstn, Dync1li2, Efhd2, Eif2s3x, Eif3b, Eif3d, Eif3k, Emc10, Emc3, Enpep, Esd, Exosc7, Fat1, Fen1, Fkbp1a, Flot2, Fmnl2, Fnbp1l,
Fnta, Fos, Foxa1, Gabarap, Gabarapl1, Gapdh, Gbp7, Gclc, Ghitm, Glud1, Gm10269, Gm10709, Gm12508, Gm13363, Gm16374, GM19558, Gm3150, GM3601, Gm6402, Gm6756, Gm8225, Gnb2, Golga7, Gorasp2, Gpihbp1,
Gprc5a, Gpx1, Gpx2, Gpx3, Gsta1, Gsta2, Gsta4, Gsto1, Gvin1, H2-D1, H2-K1, H2-Q6, H2bc4, H3f3b, Hacd3, Hax1, Hba-a2, Hbb-b1, Hc, Hexa, Hint1, Hmga1b, Hmgb1, Hmgcs1, Hnrnph2,
Hprt1, Hspa1b, Hspa5, Hspa8, Hspd1, Hsph1, Icam1, Idi1, Ier3, Ifitm2, Ifitm3, Igfbp4, Igfbp6, Igkv6-23, Igtp, Iigp1, Il1b, Il33, Il6st, Impdh1, Impdh2, Iqgap1, Irf1, Irgm2, Irx3,
Iscu, Itm2c, Itpripl2, Kcnk2, Kdr, Klhl5, Krt18, Krt19, Krt7, Krt8, Krtap17-1, Laptm4a, Larp1, Lcn2, Ldha, Lgals3, LOC100503055, LOC100504949, Lrg1, Lrrc59, Lrrc8c, Ly6a, Ly6c1, Lyve1, M6pr,
Manf, Marchf6, Mat2b, Mcam, Med18, Mid1ip1, Mlf2, Mob4, Morf4l2, Mrpl20, Ms4a4d, Msn, Msrb1, Mt2, Myh14, Napsa, Nars1, Nbeal1, Nckap1, Ndfip1, Nfe2l1, Niban2, Nme1, Nme2, Npm1,
Nsfl1c, Nudt3, Nupr1, Oat, Odc1, P4hb, Pabpc1, Paics, Pakap, Pcna, Pdcd6, Pebp1, Pfdn6, Pfn1, Pgd, Pgrmc1, Phlda3, Picalm, Plac8, Plin2, Podxl, Poldip3, Pomp, Ppid, Ppm1g,
Pkd2, Prnp, Prr13, Psma2, Psma3, Psma4, Psma5, Psma7, Psmb10, Psmb4, Psmb5, Psmb7, Psmc5, Psmd14, Ptges3, Ptma, Ptp4a2, Ptprb, Qsox1, Rab11a, Rab33b, Rab5a, Rabac1, Rack1, Ramp2,
Ran, Rap1b, Rapgef2, Rbbp7, Rela, Retreg2, Rexo2, Rfk, Rhoa, Rhoj, Rnf145, Rpl10a, Rpl12, Rpl15, Rpl22, Rpl28, Rpl32, Rpl36a, Rpl36al, Rpl7a, Rpl8, Rpn2, Rps2, Rps27l, Rras2, Rtkn2,
Rtl8a, S100a6, S100a8, S100a9, Saa3, Sar1a, Saraf, Scel, Sec23b, Sec61b, Sec61g, Senp3, Septin7, Serpinb6a, Set, Sgk1, Shb, Shisa5, Shkbp1, Slc12a2, Slc34a2, Slc39a4, Slc3a2, Slc61a1, Slco2a1,
Slf2, Slfn4, Smad6, Smdt1, Smurf2, Snhg8, Snrpb, Snrpe, Snx17, Snx3, Xdh, Sox18, Spcs2, Spcs3, Sqle, Sqstm1, Srgn, Ssr3, Stx7, Tagln2, Taldo1, Tek, Tgtp1, Thbd, Thbs1,
Tinagl1, Tjp1, Tmcc2, Tmed9, Tmem147, Tmem254, Tmem50a, Tpm4, Trappc2, Trim28, Tuba4a, Tubb5, Ube2d3, Vcp, Vdac2, Vdac3, Vkorc1, Vps26a, Wars1, Wdr1, Wwtr1, Xbp1, Ybx3, Zbtb18, Zfp36l1,
Zmpste24

Down-regulated or lower (198):
Ppp1r14a, Fabp4, Fmo3, Fh1, Tcap, Acta2, Tmem212, Eef1a1, Olfml3, Ctss, Rps3a1, Calm2, Tnnt2, Mfap4, Rsph3b, Dynlrb2, Gm5526, Gng11, Rpl38, Endog, Mcf2l, Adrb2, Rpl35a, Vegfd, Bgn,
Scgb3a2, F2r, Fxyd1, Ehd4, Actc1, Rps19, Sln, Clk1, Rpl37rt, Septin4, Dcxr, Fus, Tspan4, Aldh1a1, Rps29, Zbtb16, Macf1, Igfbp2, Rhbdf1, Myh6, Sftpb, Mcemp1, Uqcr11, Cdh11, Rpl31-ps12,
Cfd, Rps28, Herpud1, Tuba1b, Gm4076, Ubb-ps, Malat1, Rpl17-ps10, Rpl23, Hsd11b1, Atp5mk, Epas1, Tmem204, Ckmt2, Tmsb4x, Per1, Por, Cd81, Lrrc23, Sftpc, Eef1b2, Pigp, Erdr1x, Rpl13a, Nr1d1,
AU020206, Cyp2s1, Rpl27a, Morf4l1, Eva1b, Tuba1a, Ero1a, Slc25a4, Hnrnpul1, Morf4l1-ps1, Ca3, Tef, Adh1, GM19974, LOC100503721, Gstk1, Alas1, Rps27rt, Ces1d, Cyp2f2, Hamp, Mb, Sdhb, Cdhr3, Klf2,
Sftpd, Scgb3a1, Gstm2, Mgp, Nppa, Fhl1, Ddit4, Inmt, Apoe, Rps14, Pcolce2, Pmp22, Myl4, Rpl39-ps1, Fth1, Itm2b, Slc36a2, Rps16-ps2, Cat, Rps23, Csrnp1, Tsc22d3, Hopx, Nme5, Myl9,
Atp2a2, Tmt1a3, Dsp, Rpl41, Lypd2, Cxcl15, Mxra8, Uba52, Ca4, Rpl9, BC094435, Tppp3, Chchd2, Scgb1a1, Rps5, Rpl23a, Gm5805, Neat1, Tpt1, Hrc, Ccn2, 1200015M12Rik, Actb, Csrp3, Lyz1,
Vasn, Gstm1, Tagln, Cyp4b1, Cbr2, Drc12, Wfdc2, Csrp2, Cavin2, Myo18a, Rpl17, Map1lc3a, Selenbp1, Lamp1, Tmt1a, Id1, Arglu1, Lrat, Gm13430, Aox3, Lyz2, Pon1, Rgcc, Dbp, Rps6-ps4,
Syde2, Cst3, Appl2, Nfkbia, Ppia, Vpreb3, Tcim, Myl7, Mgst1, Pim3, Selenop, Srsf5, Hp, Rplp2, Rpl10, Dpt, Gsn, Bpifa1, Ldhb, Pdgfrb, Cyp26b1, Cyp2a5, Tnnc1

Study: GSE1871
